# LJP006 LNCAP 24H-AT-7519-1.11

Organism: Homo sapiens
Source: Enrichr library LINCS L1000 Chem Pert
Set type: genes differentially expressed after treatment with a drug or compound
Resource: https://clue.io/

Up-regulated or higher (161):
ACBD3 ADO AIF1 AKAP17A AKAP8L ALDH5A1 ARPP19 ATF3 ATG12 BEX4 BHLHE40 BHLHE41 BLCAP BTG3 CCL2 CD44 CD52 CDC50B CDIP1 CDKN1A CEMIP2 CHERP CHI3L1 CHN1 CLIC5
COL4A5 CPB1 CPE CSTA CTSB CTTN CXCL8 CYP4B1 DEFA4 DEFB1 DHRS2 ECHDC2 ECM1 EEF1D EGR2 ELANE ELF4 EMP1 ENO2 EPAS1 EPHX1 FASTKD5 FDXR FGB FGFR2
FGG FKBP1A FOLR1 FOSL2 FPR3 GAB2 GABARAPL1 GADD45A GATA6 GGH GLIPR1 GPNMB GPR137B GPR183 GSN GTF2B H1-2 H2BC5 HEATR1 HES1 HLA-B HLA-C HLA-DQA1 HLA-DQB1 HMOX1
IDS IER5 IFI27 IGFBP3 IL13RA1 ISG15 JAG1 KCTD12 KLHL24 KLK5 LAPTM5 LGALS8 LMNA LRPAP1 LST1 LYN LYPD1 MAN2B1 MBNL2 MCL1 MIR22HG MMP9 MSLN MSMO1 MT1F
MTF2 NCF2 NPIPB3 P4HTM PEG10 PELI1 PER2 PLXNB2 PMP22 PNMA1 POLR1C PRKX PTN PTPRE PTPRO RAB11FIP1 RAB2A RALGDS RBM15 RBP1 RFTN1 RGCC RGL1 RIOK3 RNASE1
RPL27A RPL38 RUNX3 S100A10 SCG5 SCGB2A1 SDC2 SDC4 SESN1 SH3BGRL3 SLC30A1 SLPI SORL1 SOX9 SPARC SPATA20 SPINK1 SPRED2 SST TDP2 TENT5A TIGAR TIMP1 TMEM45A TNFRSF21
TRIM22 TUSC3 TYROBP UBE2Q1 WT1 XIST YTHDF1 ZMAT3 ZNF264 ZNF468 ZNF91

Down-regulated or lower (106):
- ADGRG6 (adhesion G protein-coupled receptor G6)
- ADRB2 (adrenoceptor beta 2)
- AGR2 (anterior gradient 2, protein disulphide isomerase family member)
- AGTR1 (angiotensin II receptor type 1)
- BLM (BLM RecQ like helicase)
- BUB1 (BUB1 mitotic checkpoint serine/threonine kinase)
- CA12 (carbonic anhydrase 12)
- CADPS2 (calcium dependent secretion activator 2)
- CBX3 (chromobox 3)
- CCNA2 (cyclin A2)
- CCNB2 (cyclin B2)
- CCND1 (cyclin D1)
- CD38 (CD38 molecule)
- CD69 (CD69 molecule)
- CDC20 (cell division cycle 20)
- CDC25B (cell division cycle 25B)
- CEBPA (CCAAT enhancer binding protein alpha)
- CENPE (centromere protein E)
- CENPU (centromere protein U)
- CXCL12 (C-X-C motif chemokine ligand 12)
- CYBA (cytochrome b-245 alpha chain)
- DDX3Y (DEAD-box helicase 3 Y-linked)
- DLGAP5 (DLG associated protein 5)
- EFEMP1 (EGF-like fibulin extracellular matrix protein 1)
- EIF1AY (eukaryotic translation initiation factor 1A Y-linked)
- EIF4EBP1 (eukaryotic translation initiation factor 4E binding protein 1)
- ELOVL5 (ELOVL fatty acid elongase 5)
- ELOVL6 (ELOVL fatty acid elongase 6)
- ETV1 (ETS variant transcription factor 1)
- EZH2 (enhancer of zeste 2 polycomb repressive complex 2 subunit)
- FANCI (FA complementation group I)
- FEN1 (flap structure-specific endonuclease 1)
- FHL1 (four and a half LIM domains 1)
- FKBP11 (FKBP prolyl isomerase 11)
- FXYD3 (FXYD domain containing ion transport regulator 3)
- GALE (UDP-galactose-4-epimerase)
- GALNT7 (polypeptide N-acetylgalactosaminyltransferase 7)
- GINS2 (GINS complex subunit 2)
- GPX2 (glutathione peroxidase 2)
- GRB10 (growth factor receptor bound protein 10)
- GSTA4 (glutathione S-transferase alpha 4)
- H2AX (H2A.X variant histone)
- HAT1 (histone acetyltransferase 1)
- HLA-DQA1 (major histocompatibility complex, class II, DQ alpha 1)
- HMGB1 (high mobility group box 1)
- IFRD2 (interferon related developmental regulator 2)
- IGFBP5 (insulin like growth factor binding protein 5)
- IGFBP6 (insulin like growth factor binding protein 6)
- IMPA2 (inositol monophosphatase 2)
- IPO5 (importin 5)
- ITGA6 (integrin subunit alpha 6)
- KANK2 (KN motif and ankyrin repeat domains 2)
- KDELR3 (KDEL endoplasmic reticulum protein retention receptor 3)
- KDM5D (lysine demethylase 5D)
- KLF2 (KLF transcription factor 2)
- LBR (lamin B receptor)
- LIMCH1 (LIM and calponin homology domains 1)
- LMNB1 (lamin B1)
- LXN (latexin)
- MCM7 (minichromosome maintenance complex component 7)
- MET (MET proto-oncogene, receptor tyrosine kinase)
- MGP (matrix Gla protein)
- MSH2 (mutS homolog 2)
- MTHFD2 (methylenetetrahydrofolate dehydrogenase (NADP+ dependent) 2, methenyltetrahydrofolate cyclohydrolase)
- MUC5B (mucin 5B, oligomeric mucus/gel-forming)
- MYB (MYB proto-oncogene, transcription factor)
- NPY1R (neuropeptide Y receptor Y1)
- NQO1 (NAD(P)H quinone dehydrogenase 1)
- NUP93 (nucleoporin 93)
- NUSAP1 (nucleolar and spindle associated protein 1)
- PDS5A (PDS5 cohesin associated factor A)
- PLK1 (polo like kinase 1)
- POLE2 (DNA polymerase epsilon 2, accessory subunit)
- PPIB (peptidylprolyl isomerase B)
- PSMG1 (proteasome assembly chaperone 1)
- RAMP3 (receptor activity modifying protein 3)
- RTN3 (reticulon 3)
- S100P (S100 calcium binding protein P)
- SCEL (sciellin)
- SERPINE2 (serpin family E member 2)
- SFRP1 (secreted frizzled related protein 1)
- SLC39A8 (solute carrier family 39 member 8)
- SLC43A1 (solute carrier family 43 member 1)
- SLC7A1 (solute carrier family 7 member 1)
- SMC4 (structural maintenance of chromosomes 4)
- SORD (sorbitol dehydrogenase)
- SPDEF (SAM pointed domain containing ETS transcription factor)
- ST7 (suppression of tumorigenicity 7)
- STEAP1 (STEAP family member 1)
- TESC (tescalcin)
- TFPI (tissue factor pathway inhibitor)
- TMEM47 (transmembrane protein 47)
- TMPO (thymopoietin)
- TNC (tenascin C)
- TNFAIP6 (TNF alpha induced protein 6)
- TSPAN13 (tetraspanin 13)
- TSPAN8 (tetraspanin 8)
- TST (thiosulfate sulfurtransferase)
- UAP1 (UDP-N-acetylglucosamine pyrophosphorylase 1)
- UBE2C (ubiquitin conjugating enzyme E2 C)
- VSNL1 (visinin like 1)
- WARS1 (tryptophanyl-tRNA synthetase 1)
- XBP1 (X-box binding protein 1)
- XPOT (exportin for tRNA)
- ZDHHC6 (zDHHC palmitoyltransferase 6)
- ZWILCH (zwilch kinetochore protein)
